Organism: Homo sapiens
Source: Harmonizome dataset LINCS L1000 CMAP Signatures of Differentially Expressed Genes for Small Molecules
Set type: small molecule perturbation
Association: gene-small molecule associations by differential expression of gene following small molecule perturbation
Measurement: gene expression by L1000 assay

Increased expression (4):
COL3A1, DSP, DSTN, LTF

Decreased expression (5):
- 1060P11.3
- CCND2 (cyclin D2)
- GOLGA8A (golgin A8 family member A)
- LMO2 (LIM domain only 2)
- SFRP1 (secreted frizzled related protein 1)

Gene list: BRD-K82524003_-666_A375_6.0_h_10.0_um
